Cell-essential genes in hTERT-RPE1
Homo sapiens, BioGRID ORCS

Genes with a Bayes Factor (BF) above the threshold of 6.84 at an FDR of 5% (FDR < 0.05) were identified as fitness genes (hits) for this cell line in this CRISPR screen.

Cells: hTERT-RPE1 (Retinal Pigment Epithelium Cell Line)
Setup: Timecourse, 18 Days
Phenotype: cell proliferation
Library: TKO (Toronto Knockout) v1 (CRISPRn, knockout, Cas9)
Format: Pool, negative selection
Genes scored: 17212
Analysis: BAGEL
Hit criterion: Score.1 (Bayes Factor) > 6.84
Study: Hart T (2015), PMID 26627737

Hits (2038):
IARS1, XPO1, EFTUD2, RMP64, NUCLEOLIN, MCM7, CCT4, DDX21, XRN2, TICRR, NOP56, DIMT1, UTP6, PDCD11, POLR1G, NARS1, DTL, CCT2, POLR1A, EIF3D, DHX15, POLE2, CCT7, WWTR1, KPNB1,
POLR2L, CHMP2A, HDAC3, COPB1, UBA1, VPS28, RBM25, DBR1, VARS1, DCLRE1B, NAT10, CSTF3, CCNK, VCP, CSTF1, UTP4, UTP25, INTS9, FARSB, UPF2, WARS1, SUPT6H, AQR, HGS, DDX46,
PSMA5, NOP2, CTU2, THOC2, CCNA2, INTS6, EIF4A3, LSM7, DIS3, EIF3B, DDB1, PSMA7, DDX23, SRSF1, CENPA, AIRIM, RIOK2, TBCD, YARS1, FBL, NUP205, TTI1, TTC27, ALG1, CPSF2,
HUWE1, WDR3, DHX36, USP7, IMP3, SKIC8, WDR33, NUP85, NAPA, CDC16, PMPCA, RUVBL1, DYNC1H1, CHD4, PNN, POLR3A, ILK, SYS1, GPX4, NOL10, TUT1, PTPN23, BRF1, NAA25, DDX56,
KIF11, MAK16, LAS1L, CENPE, LARS1, NUP93, PRPF6, TOP1, SMC2, RBBP6, RPL12, POLR1C, METAP1, MYC, NCBP1, TIMM44, ELP6, COPA, RAF1, RFC5, PSME3, DDX18, NDOR1, THG1L, MMS22L,
COPS6, AURKB, UPF1, SYMPK, POLR2B, PRPF4, RPS5, CIAO3, CDC5L, CENPM, AFG2B, POP5, CNOT3, DHX37, NLE1, MDM2, NBAS, PRMT1, PRPF19, KAT8, NCKAP1, TOP2A, NUP133, KLF16, NOL6,
HCFC1, SFPQ, FAM50A, RTF1, TIPARP, PSMA1, CPSF6, NRF1, YJU2, RTEL1, PSMC3, KRI1, PSMG1, GRWD1, RNPC3, PPP2R1A, RFC2, POLR2A, EXOSC8, SRSF2, SBNO1, SNRNP200, PPP1R12A, TSR1, BUB1B,
ZBTB11, POLR2I, UTP23, SNRNP25, HAUS5, WDR73, ZMAT2, TINF2, SRSF7, ICE2, CEBPZ, PSMB3, TTF1, BRAP, RRS1, FTSJ3, POLR1E, PPWD1, PSMB1, SPDL1, CTDP1, INTS8, CCDC86, ANAPC5, PSMD3,
DDX52, DONSON, PMPCB, RCL1, SF3B1, SF3B3, PTK2, DHX33, WDR43, ARFRP1, NUP160, SLU7, POLR3C, PSMC2, NDC80, SSU72, VRK1, ZNF407, GNL3, ILF2, CIAO2B, RPS19BP1, RBM48, MED26, PES1,
PPAN, SSRP1, ORC6, POLR1B, TXNL4A, MCM5, CDK4, DGCR8, DNA2, COPS3, PPP1R35, PSMG3, WDR74, DDX27, OIP5, POLA2, KIF23, KARS1, HEATR1, TAF1B, ANAPC2, RPL18, ARL2, RPN2, AFG2A,
GINS4, ATP6V1A, DCAF1, RRM1, ACTL6A, SMC1A, COPB2, ITGB5, WDR75, HINFP, SF1, DDOST, NUP155, SRF, RANGAP1, BYSL, SURF6, USP5, DOLK, NELFB, WDR46, CCDC137, GTF2B, LUC7L3, HNRNPA2B1,
SEH1L, EIF3G, ECD, TWNK, KTI12, SHOC2, NOC4L, RRP9, TEX10, TAF1C, CHEK1, RAD51C, NSMCE3, CDK9, RIC8A, MCM3AP, RNF8, SLC35B1, TNPO3, ELP5, ATP2A2, BUD23, APEX2, POLR3K, RCC1,
DNAAF10, ARCN1, RPN1, MYBBP1A, PCNA, FSAF1, E4F1, PCF11, GTF3C5, ELP4, DPAGT1, FNBP4, TUBD1, GTF2A1, PAXBP1, LONP1, OSGEP, HAPSTR1, ELL, UTP14A, CINP, ELAC2, GSPT1, CLTC, TOP3A,
UTP11, EXOSC4, KANSL3, RUVBL2, THOC5, RFWD3, NVL, QARS1, SLC7A6OS, WDR18, TRMT6, TRAF7, RMP24, CWC22, HYOU1, TLN1, GNL3L, CDT1, NFS1, PSMD14, SMC5, SMG1, METTL16, CCT3, METAP2,
SNUPN, SACM1L, THAP11, NOL9, RRP1, FARSA, SNW1, RACK1, PDCL, PLRG1, SRBD1, PELP1, PINX1, RNGTT, HSCB, USO1, CIAO1, ITGAV, CDAN1, SF3B5, ZZZ3, PPP1R10, EIF6, ARMC7, MAP2K5,
EXOSC7, FAM174C, RPA1, HJURP, ECT2, EIF3I, IARS2, DDX55, SEPSECS, TIMM10, WDHD1, PRP4K, SARS1, ZNF574, TRMT112, SNIP1, TRAPPC1, IPO9, RTF2, PRPF8, INTS7, ELP3, ERCC4, NOPCHAP1, SF3A2,
PRPF31, CNOT2, SPRTN, XRCC3, SNAPC3, CENPI, ALG14, MED12, BRIP1, HAUS7, KIF18A, EEFSEC, TERF2, CLP1, MIS18BP1, TBL3, PRMT5, ORC5, QRICH1, CKAP5, SNRNP35, GEMIN5, LTO1, EIF2B1, OGT,
ERCC3, MRTO4, PSMB4, TBL1XR1, RPAP1, UBTF, PSMD11, MEPCE, INTS3, NUP153, TRIP13, ZC3H8, VHL, NCAPG2, DAD1, AAMP, CRKL, DSCC1, GTF3C1, MCM3, SNAPC4, RFC3, NOP16, USPL1, RANBP2,
TRMT5, WDR77, SRRT, GINS3, GTF2F1, SKA3, NELFA, COPG1, PHB2, CCT5, ZPR1, WDR44, PRLH, TRRAP, CENATAC, POLR2E, NOL8, TANGO6, LENG1, AGO2, VPS13D, SAE1, TSEN2, NR2C2AP, POLR2H,
SDAD1, IMP4, EIF2B5, MARS1, CDIN1, TTI2, RARS1, PPIL4, GTF3C3, DDX1, CYFIP1, EIF3A, ZBTB35, GARS1, INTS5, MTOR, NAA20, SNRNP70, U2AF2, AASDHPPT, RACGAP1, UXT, EIF5, SS18L2, NSF,
CCNH, TRAIP, COG2, BLTP2, KDSR, BIRC5, INTS4, TSR3, DNAJA3, HTATSF1, ATR, NSMCE4A, ELMO2, EIF2B2, RAD9A, POLA1, TRAPPC3, LEO1, SLC25A28, BOP1, PPP1R7, RNF40, YEATS4, SNAPC2, PAF1,
WASHC4, DDX6, NPAT, BRCA2, GTF3C2, TEDC2, DHX38, USP8, ACTR10, FIP1L1, GCN1, USP37, EFL1, HSPA14, DARS1, POLR3D, SF3B2, LRR1, CTC1, GTPBP4, PAK1IP1, PKMYT1, MTREX, LSM11, LSG1,
KNL1, NAA10, PRPF3, TIMM23, GPKOW, RNASEH2A, PI4KA, SASS6, ANKLE2, CEP120, CSE1L, DDX49, TIMM50, TBP, UBA2, ARMC5, DNAJC2, WASHC5, IWS1, TRIM37, DDX39B, NUDT21, ERCC6L, TEAD1, NUP58,
MED20, WDR36, CTR9, ZNF830, RRP36, MRGBP, PRPF38B, ARGLU1, ILF3, LSM4, UBR4, BUD31, CUL2, MESD, NOL12, CDCA5, MIMS1, EIF3M, CCDC22, CPSF1, TUBGCP5, ESS2, POLR3H, PLK1, CD2BP2,
SENP6, DDX5, TIMELESS, NKAPD1, DDX41, PCID2, POP1, PDRG1, TRMT61A, RAD51D, PRPF40A, DDN, SF3A3, TP53RK, ISG20L2, WDR5, ORC3, EIF4A1, NOLC1, C5orf15, PKM, EXOSC3, LMNA, PRKDC, MCMBP,
WRAP53, TUBGCP6, COPE, NAA15, TRAPPC11, DHX16, MED18, CPAP, POLR2G, AARS1, DNMT1, NEMF, RPL27A, VPS53, ASCC3, HEMK2, ATP6V1C1, TOMM40, TONSL, RPS2, ELP1, ALG2, PHAX, RPP38, MED29,
CEP192, TSEN54, RPTOR, SMARCB1, RHOA, GPS1, POLR2D, DHDDS, SKA1, CCT6A, VPS54, SCYL1, UTP18, SRFBP1, U2SURP, ERCC2, CSNK2B, ARMC6, CFAP20, DNAJC9, TBCC, DDX20, TPX2, THAP1, GLE1,
IPO13, ATMIN, TUBGCP3, ZWILCH, MED14, NKAP, ALG11, SMC4, RBBP5, RFC1, TIMM29, EXOC1, MDM4, DNTTIP2, SPTLC2, LIG1, PI4KB, RPP25L, CSNK1A1, DLG5, RPL31, DHX8, BRAT1, FDX2, ABCB7,
NOP9, FANCI, XAB2, RBM19, CHERP, POLE, TSG101, STX18, CPSF3, POLR1H, ZMAT5, CCND1, RPP21, CDC123, SMC3, FERMT2, BMS1, NDUFA13, SPOUT1, ARIH1, RPL13, ALDOA, RAE1, EPRS1, TRIAP1,
RINT1, SART3, NOP10, ING3, HNRNPD, CDC73, EAF1, NIP7, NUP107, CMTR1, RPS21, POLD2, SH2D3C, EEF2, ABCG5, NOC3L, KNTC1, RNASEH2B, PUM3, BOD1L1, GNL2, RPP40, CENPK, WDR4, USP36,
ALG13, RRP12, ZNF622, SNRNP48, HNRNPU, RAB7A, BRIX1, PSMA2, HAUS8, CTCF, ZBTB17, ARPC4, CCDC93, MED9, IPO11, BRD2, TRAPPC8, TUBGCP2, PFDN2, NUP43, PPM1D, ZNF511, SRP54, ISCU, RFT1,
RNF20, ZCCHC9, ERCC1, SLX4, PSMB7, DDX59, SON, RBM22, GTF2H4, SCO2, CLSPN, G6PD, RBBP4, MEN1, UTP20, CNOT1, TAF2, SLC25A22, BRD4, COG8, NUP62, GPS2, CDH2, BRCA1, CTNNBL1,
NCBP2, INTS15, FRAT1, MED4, BUB3, DROSHA, VMP1, EWSR1, PDCD5, CRCP, BAP1, MLST8, TAF10, TSLIG3B, TOPBP1, DDX24, ICE1, FEN1, IGBP1, IMMT, RPL8, MCM6, WDR25, FAM149B1, DCTN2,
POLR2C, EXOSC9, ANAPC4, CDC6, SPCS3, MFAP1, MBNL1, DCAF7, BRF2, GNG3, SART1, CREB1, FBXL6, USP10, BUD13, POLE3, EIF3H, HSPA9, SREK1, SNRPD3, NEURL1, FOXK2, TUBG1, DHPS, NUP98,
TEDC1, RSL1D1, NOL7, RTTN, DAXX, ATP1A1, UBA3, YKT6, NEDD1, MPHOSPH10, ZNF236, GTF2E2, EXOSC5, HAUS3, ATP6V1H, SNRPB, MASTL, KRR1, PNKP, PGS1, URB2, CHAF1A, EXOC4, ATRX, DNLZ,
REXO1, ORC2, CEP97, DYNLRB1, SIN3A, MCM2, SF3A1, DMAP1, CDCA8, EIF4E, TRAPPC5, NOC2L, TTC1, NOP53, CSDE1, DDX31, TUBE1, WDR1, CDC50A, GRPEL1, WDR70, ACTR5, LRPAP1, MAD2L1BP, TSLIG2,
SHQ1, PSMD13, RPL36A, GUK1, PSMD1, MED1, CTDSP2, STRIP1, COL9A3, SRPRB, CDS2, PREB, MCM4, CHMP6, ANKRD11, NUDC, CRNKL1, CYB5R4, POLR1F, IPO4, RABGGTA, TSR2, SMIM7, PFDN5, DKC1,
PSMB5, ZNF717, NOP14, POFUT4, SPC24, CENPP, EXOSC6, TSPAN4, DDX3X, INTS2, KIF20A, DDX47, COPZ1, CDC23, DCTN4, DUSP12, CFAP298, MDN1, URB1, ZNHIT6, VIRMA, SRRM1, ATP5F1D, EIF5B, GFER,
SMNDC1, PSMD4, USP1, RBM28, PPP1R8, RPL10, POP7, PPP3R1, DSN1, NCAPH, NUBP1, PPIL2, MRPS5, U2AF1, CAPN15, DDX51, TEN1, NUP214, MFN2, TH, NDUFAB1, VCL, SOD1, HAUS4, DNM2,
MAFK, MED17, ATP6V0C, NUDT16L1, PTPN1, URI1, TPM1, NUFIP2, RPAP2, CHAF1B, LIN52, LTV1, PPP1CC, CTU1, PPME1, HUS1, RABGGTB, EXOSC2, SKP2, NSMCE2, UBE3D, RPP30, PFN1, TAF1A, NEMP1,
CENPF, RICTOR, IPO7, STN1, CENPN, SAMM50, ATF7, ID1, GNL1, CEP85, SRP72, TBCB, NUMA1, ESF1, GNAI2, TFIP11, MED6, BDP1, GAR1, PLOD1, RTL5, PSMD6, YARS2, NCAPG, EBNA1BP2,
PRRC2A, GRAMD2A, PISD, PLK4, ZNHIT2, CDC20, PIGS, PABPN1, LRSAM1, TXNRD1, INTS14, NXF1, RHBDL1, PSMD8, UBE2T, PSMD2, TCP1, CCP110, ACACA, ADO, RPA2, PARN, CCNB1, PRC1, COL1A1,
VPS25, SRP19, PAFAH1B1, PWP2, CASKIN2, BBS10, TCHH, MRPL39, SMARCA5, PWP1, SUPT5H, PSMB6, PSMD7, CLDN9, YIPF2, STRN3, GNB2, NCAPD2, ATRNL1, EIF2S1, NDUFB7, NPLOC4, UBE4B, PRKAR1A, ACTR1A,
KAT2A, MAU2, PHF23, RPF1, DOCK7, FANCC, EXOC7, BICDL2, UFD1, MRPL51, VPS72, POLD3, PGBDF, USE1, CWF19L2, ASB16, CENPW, ADAT3, NUFIP1, LENG8, SRPRA, STX5, GTF3C4, CRK, HM13,
MSL1, PPP6C, GID8, DDX17, NUF2, POLR3F, NUP88, ABCF1, SPC25, EGLN1, MRPS12, MED11, PLAC8L1, COG4, ARHGAP15, PSMG2, MED30, NKTR, RPS29, RPL9, HASPIN, ARF3, RPS11, NGDN, SUGP1,
HSPA5, PFDN6, YTHDC1, EXOSC1, SNRPF, GMNN, PDPR, TAF1, PSMC6, RPL19, RPL7, THAP12, SKA2, RPS4X, MPHOSPH8, TCERG1, PPM1G, INTS1, SLIRP-OT1, COPS5, PCBP1, PIK3C3, ACTR6, PDCD7, PHB1,
PTMS, CLNS1A, KMT5B, RPS18, PSMC4, RRM2, RBM20, CUL1, SNF8, PSMA4, ATXN10, CACTIN, EXOSC10, CXCL8, MMS19, NAA38, RPL38, THOC7, SNCB, HNRNPK, SERF2, GTF2A2, WNK1, MRPL57, WEE1,
DCHS1, PROCR, PCNX3, MED27, EPOP, WDFY2, RAD51B, ORC4, MAGOH, ATP6V0D1, ESCO2, DCTN5, COPRS, OGA, UBE2I, MOCS3, SYNDIG1L, MED7, FAM89B, PUF60, GEMIN4, PGRMC2, CIB3, CNOT9, CEBPE,
SNRPE, C8orf33, RBBP8, PPP1R3E, AKIRIN2, FCRL1, ZMYND10, VXN, TJP3, SUPT4H1, PMF1, NSA2, NAPG, LIAS, PGGT1B, USP39, PNO1, ZNF48, BLM, RPF2, GTF2E1, LSM12, CDC25B, GGPS1, FANCE,
YAE1, DICER1, REDIC1, ATP5F1A, H3-3B, MAT2A, CNP, OR9K2, ZMIZ1, CEP57, TBCA, RHBDF1, CHMP3, RNMT, PRELID3B, ATP6V0B, HMGXB3, NOB1, NHP2, B3GALT4, CNBP, ZNF785, HARS1, RBMX, MCCC1,
DYNC1LI1, CHRAC1, ETF1, ELP2, MRE11, OTUD5, THAP10, SRSF3, PPRC1, GINS2, RNASEH2C, RPLP0, C10orf55, CPSF4, NDUFB8, RIOK1, GEM, TXN2, SRRM2, PSTK, GPN3, ZNRD2, DNAJC21, NUP54, SCFD1,
SEM1, ALYREF, PYCR1, SUPT3H, SLK, PPP4C, MRPL20, TOR1A, CNOT11, ZDHHC2, CTDNEP1, HNRNPH1, ZNF143, SFSWAP, CACUL1, URM1, MCPH1, KIF2C, DNASE1, KAT14, KREMEN2, FNTB, ARMH3, NOP58, GNA11,
HAUS1, ZNF251, THOC1, ACHE, PRPF18, BORA, RCE1, AP1M1, PDE4DIP, PSMA3, SNU13, PFDN1, TIMM13, TRAPPC4, IFT38, TAF6, PTTG1IP, RBM12B, CCL5, ZSWIM8, PEX10, HKDC1, H4C1, COMMD3, CHMP4B,
NOM1, PSMC1, RPS27, SLC39A7, BARD1, CDK2, FRS2, BSDC1, PHF12, KLHL35, ANKRD13B, RBM14, SEC61A1, RPS15A, TARBP2, SNX4, CDK6, KHSRP, PPP2CA, OSBP, KIN, INCENP, PIH1D1, RXYLT1, ECHDC3,
USHBP1, CLDN23, YAP1, NCAPD3, BCAS2, C19orf53, UTP3, HR, POLH, ARHGEF15, NELFCD, ZNF408, PIK3CB, SLC51B, ITGB1BP1, NAA50, LAGE3, CHD1, RFC4, RSAD1, BHLHE22, EIF1AD, TRIM16, XPO6, ZNF283,
JPH3, RBM17, DOT1L, ADHFE1, GPN2, RPL11, NSL1, FAM186B, UBL5, UST, MBD2, MRTFA, EMSY, RPLP2, ATL2, ARPC2, CSF2RB, RPL4, MCM10, GRB2, TRIM28, AGAP2, CHMP4A, VPS52, BRD8,
LYZL6, MLF2, SDHA, LNP1, CCSER2, ADSS1, DRG2, DEK, PSMB2, POLD1, RAN, IGLL1, MED28, RAD50, GAS2L2, LRP6, RNF113A, ESPL1, CEP152, SPECC1L, TFR2, GON7, CCNDBP1, RAB11FIP1, FBXO45,
TBCE, GTF2H3, TPGS2, DAZAP1, SKIC2, RPL23A, EHMT1, UBTD1, MYZAP, DHX30, MIS12, PAOX, THRSP, NFYA, ALKBH8, ROMO1, SRGN, RRP15, SDE2, RHPN1, SETD1A, NAP1L2, EXOC8, CENPC, RBFOX2,
PRSS33, RER1, MAD2L2, SPTSSA, DCTN6, KPNA2, HYPK, NADK, DNTT, MCUR1, DNAJC12, KANSL2, PRDM10, TSEN34, GON4L, H2AX, RAB11FIP4, FANCF, ADD1, NPL, COPS4, TMEM144, PXN, AVPR2, NPS,
HNRNPA3, ZC3H3, TRH, TXNL4B, CALML6, DPH1, ALPK3, KPNA4, LMAN2, INKA1, EXOC5, EVA1A, NFYC, ZC3H18, NIF3L1, WBP11, HCFC1R1, EFNA3, TMED7, PNPT1, NAV2, TARS1, WDR55, KCTD10, POLR2F,
RPS15, ALKBH2, CRYGB, CDKN2AIP, UBE2C, RHBG, SUPT16H, SAP18, CAMK2G, DNAJA2, PQBP1, MYG1, GTF2H5, POLG, FBLN7, SEC23IP, C5orf47, WDR83, TIMM22, DMRTC2, NRDE2, SLC25A45, SMG8, WDR82, CACNG4,
IER3IP1, ALG8, ISY1, SRCAP, MAP3K2, ORAI3, COG3, PRKCZ, POT1, USP12, PGK1, FAM120AOS, TTK, TECR, GAST, PIK3R4, GLRX5, POP4, LIN7C, SRPK2, CLLU1, CNFN, PPP1CA, DAND5, TUBGCP4,
BLOC1S4, UNC45A, TAF12, NCAPH2, CTF1, INTS13, CLASRP, CDK5R1, DCTN3, DOCK10, TM9SF4, EXOC3, SUGT1, ZNF597, TMEM52, NASP, PEX3, AJAP1, NINJ2, HPCA, HEBP2, TEAD3, ZNF324, OPTC, FBRS,
KIF18B, PDPK1, CIP2A, OSBPL5, SRP68, CFL1, HTATIP2, CEP95, DIDO1, H3C2, SCGB1C1, TNPO1, WDR12, GAREM2, FREY1, CCL26, ZNF629, QKI, ATP6V1D, YIF1A, MECR, SRD5A3, UNC5B, RPL15, XRN1,
KRT86, NTSR1, CD9, BLNK, INS, CREB3L4, OXSM, INO80B, FNDC8, DSG2, TMEM214, ARL6IP1, TUFM, CPOX, RNASEK, SCYL2, ITGA2B, CPEB3, RPUSD4, NELFE, RAC1, NDUFB1, VMA12, GPATCH4, LYL1,
SCGB2B2, TNRC6A, SH3BGRL3, ERCC5, METTL23, DPEP3, TMEM184A, KIF4A, TOE1, P2RY6, AP2B1, GLI4, CIMIP5, NHLRC4, OPN4, HMGXB4, NAE1, MIOS, ATRN, CCDC110, SUDS3, KPNA1, SOX2, HEATR3, RTL10,
CEP350, ACSL4, XPO5, EMC3, PDCD2L, EIF2S3, NPW, ZNF532, PTPMT1, RSRC2, CLCC1, MBOAT4, ADAM11, SEC62, KBTBD12, DDX54, HECTD1, DCPS, CACNB1, SPRYD3, RAD51, STK11, MRPS18B, PLEC, QRFP,
SF3B4, UQCRB, IL12RB1, PPM1J, ANKRD63, UNC119, OPA1, MOSPD3, E2F3, PCDH18, EIF3J, PATZ1, MRM1, ALDH7A1, POLR1D, HINT3, VMA22, COMTD1, SLMAP, ATP6AP2, ANGPTL5, PTPN11, KDM8, MAP1LC3B, EPC2,
ASXL2, WDR48, NHLRC2, CBFA2T3, DHX35, VGF, ZNF837, COX5A, OR52N2, DUSP29, KREMEN1, MAP4K2, OR8I2, MOB1B, PSMF1, RPAIN, PTPA, GLRX3, CD151, C20orf144, SEC63, INTS11, CD79A, SFRP5, SRSF11,
TIGD3, CLRN3, C2orf72, SHFL, MIS18A, SGF29, PAK2, CMTR2, BTRC, KANSL1, SPATA7, NT5C3B, FADD, TM7SF2, DNAJC5, ACD, CFAP54, SMIM10, NCBP3, RNASE1, TIMP2, PRSS27, SEC13, SLURP1, ZSCAN29,
EMC2, KLF12, TKT, CYP2A7, COL8A2, CRYBG2, TMEM147, AHCTF1, SLC25A29, AARS2, IKBKG, SIVA1, PRKCE, DLD, AFG3L2, TGS1, PRR25, KIF22, USP38, SGO1, SEC16A, NUTF2, USP9X, CDIP1, POMC,
AATF, RFLNA, GNB3, MED19, EIF2B3, HOXD9, IFI35, COMMD9, GDI2, LAMTOR5, TSPOAP1, BNIP3, NAF1, RPP14, MGAT2, EME1, MRPL9, CDC25A, SAPCD2, QPCTL, GNG12, KRTAP20-3, CAMK1, TCF24, STAMBPL1,
CPSF4L, THOP1, ANKRD52, KRTCAP2, NMD3, AIFM1, C2orf66, ATP5F1B, LRRC41, B4GALT2, FRMD4A, PLPP5, RPS12, SARNP, RBM12, ITGA5, NR6A1, PPP1R11, SPOCD1, TAF5, IGFBP6, FTCD, UBN1, TMEM82, SYNGR3,
CARS1, ZRANB1, CELA2B, ENOPH1, STUB1, NSD2, TRUB2, TAF9, RPS10, WNT6, PPP4R4, SH3PXD2B, MTA1, ATRIP, HOXA13, LMNB1, MDC1, RASGEF1C, PSMC5, C8orf58, DPPA5, SNRPC, ARL6IP6, SERPINB5, CXXC5,
ROPN1, CHAC2, ACTR8, ACAA1, ZNF609, DYDC2, SLC25A10, VSNL1, ATP13A1, TMUB2, DNMT3A, SYCP2, MRPS11, LDB3, CXCL17, CLINT1, OR4C3, LHFPL7, BMI1, PGM3, TRAPPC13, NSRP1, PUS3, METTL1, FBXO41,
RPL13A, CCDC85B, SLC16A14, MAPK3, KCNMA1, FBXL17, HYLS1, CNOT7, FLYWCH1, HSD11B1L, CCAR2, RBM6, TMEM79, KRTAP13-4, TMEM255A, OPRPN, CIAO2A, PDK2, GLUD2, AIFM2, YJU2B, XRCC5, NPM3, TRPM7, TMEM42,
ZNF581, FAM124A, NDUFV1, BCAT1, KNDC1, NSMCE1, WBP2NL, KAZALD1, ANLN, LRRC74A, PRPSAP2, RBBP8NL, MRPS6, JSRP1, CASP16P, NUBP2, MCHR2, SETD6, OR1J1, GOSR2, ARL4C, TPM4, MAMDC2, DNAAF2, VGLL1,
BCCIP, GBF1, DTX4, FKBP3, EIF1, BCL7B, SLC25A19, MAP2K3, SAMD4B, GNB1, MIPOL1, TMEM185B, RBM34, CFDP1, DCTN1, ODF4, FERD3L, CENPQ, ABI1, MT4, RBMX2, ZNF517, ANKRD37, RCC1L, PDZD7,
APOL1, CYP26A1, C1orf74, BCL9L, ARHGAP42, GMPPB, TUBA1B, NIPA1, TRA2A, EPPK1, ATP6V1E1, PODXL, NPPB, PRIM1, NCSTN, EP400P1, ACSL3, UTP15, SAMD12, COPS2, TFDP1, P2RX2, IL36B, SCIMP, CHTF8,
RASSF1, ABCG4, SAFB, SCNM1, SYF2, TCF7, TAF8, SAP130, PRMT3, MUTYH, IFIT3, TTC19, VPS51, FANCL, CALCB, HNRNPM, CCDC61, SLC11A1, SV2C, RIF1, ZSCAN10, FADS3, ZBTB25, PAIP2, PKN2,
LILRB5, DEPDC1, ALKBH1, EHD2, EIF3K, C6orf89, SLC13A2, HPRT1, AMDHD2, PDIA3, VSIG10L, MSN, UBALD1, FKBP11, ATP6V1G1, ATE1, PDGFRA, ERP44, GATC, RAB24, DHX9, SLC51A, ANAPC10, INCA1, GALNT7,
PPP2R3C, SLC26A8, FGFR1, AMOTL1, HOXD13, FASTKD4, MTHFD1L, STPG3, ACLY, REST, HDAC2, RPS13, C15orf62
